# KUC103423N

Organism: Homo sapiens
Source: Enrichr library LINCS L1000 Chem Pert Consensus Sigs
Set type: genes differentially expressed after treatment with a drug or compound
Resource: https://maayanlab.cloud/sigcom-lincs/#/Download

Up-regulated or higher (245):
ZNF512B, ADRB2, CHFR, FGFR3, CAPG, MMP7, LDB2, CREB3L2, AQP3, SPINK2, GREB1, ANGPT1, TUBA4A, KLHL21, RRS1, CST7, LHFPL6, WASL, IRS1, MNT, CRK, PLS3, AOC1, CALD1, LMO4,
PYCR1, TAL1, TGFBR2, GNLY, GUCY1A1, MAN1C1, PLEKHA5, NKG7, FBN2, NRP1, TBC1D16, BASP1, PRG2, ID1, F2R, S100A12, MT1HL1, CXCL13, DAAM1, ABCC10, PHLDA1, DNAJB1, HSPB8, CAP2, ACKR3,
ADGRG6, OGN, PLVAP, CX3CR1, FRZB, RNASET2, PLN, PABPC4, CIAPIN1, CST1, COL4A6, ZC3HAV1, MRPL57, ID3, AIF1, SLC47A1, DCHS1, TAGLN, PDGFD, AHSP, FSTL1, SLC25A6, SLC37A4, S100A6, DLK1,
AGR2, SRPX, CORO1A, LYZ, LDHB, LITAF, TSEN2, CAMK2N1, MBP, DPYSL3, PHACTR2, RFTN1, MT1G, REXO2, MMP12, COL14A1, MARCKS, NPY1R, DUS1L, TNS3, IRAK1, TGFB2, GGA2, HPRT1, UROD,
RHOBTB1, RBL2, ARMCX1, CERK, EHF, TMEM47, CSRP1, CXCL9, ICAM2, PLPP3, RGS5, ID4, FBLN1, CEACAM6, GM2A, ST3GAL5, MMP9, SNAI2, AMIGO2, CD2, IL6ST, CRISP3, COG7, HOPX, RETN,
STC2, VWF, GBP1, RIPK2, EFHD2, PTPN13, CNPY3, NUP85, SLC2A10, THY1, CTSW, EPAS1, MT1F, GNAI1, JCAD, SPON2, KRT8, DKK1, CD8A, TESC, ZNF589, STUB1, HSD11B1, PEG3, FZD5,
TMEM176B, ZBTB38, CD48, PHKA1, MAP7, C7, LST1, AKR7A2, FILIP1L, SAMD4A, OLFML3, LEFTY1, PPOX, BCL11B, FLRT2, ARHGAP25, FST, LRRC17, DNAJA3, IL1RN, PCDH8, GZMH, THBS4, ACTG2, CAVIN1,
C1QA, KCNK12, MPO, ANXA1, CLC, AREG, GASK1B, NEFH, GZMK, SLC14A1, IGF1, G0S2, CDC20, SKAP2, PENK, IFRD2, SDC1, EDNRA, CADM1, MAN2A1, FBXO11, CDH11, SQSTM1, ZFP36L2, NPY,
BEX3, MYLK, FABP5, C2CD2, NPIPB3, MRPL58, TYROBP, SERPINB5, HBB, SRPX2, CEACAM8, IL7R, GJA1, TFPI2, FJX1, S100A8, OXA1L, CSF2RB, SRC, DKK3, TACSTD2, MYH10, USP48, LAMB1, RBP1,
TGFB1, HBD, RGCC, ATP2A2, CHAC1, LGR4, ITGA6, VAT1, ITM2A, KYNU, S100P, C1QB, LAMP5, LIPG, EIF5, TBX3, ZNF586, SFRP4, PLK1, IGFBP4

Down-regulated or lower (247):
PDE4A GRAMD1C YWHAZ ZDHHC13 SNX10 IFI44 NEK7 MUC16 CYFIP2 NREP TMEM45A MTRR HERC5 FAM171A1 ITM2C CEP170 CLTC PTBP3 RTN1 PMP22 TSNAX DAZAP2 UBE2A GATM CPB1
NSG1 DEFB1 REG3A INSIG2 PCNA IL6 KDM6A SPP1 RP2 HOXC6 NR4A2 CBX1 FABP6 FXYD3 NPTN GOLM1 CASP2 SP3 ADAMTS1 HMOX1 MLF1 CCN3 RMI1 NR3C1 SLC19A2
PXMP2 CLNS1A FZD6 ME2 CPT1A SECISBP2L COPG1 TVP23B FAM111A NBR1 RAB14 MAGEB2 TTC33 SCN3A PRPF4 CST6 HSDL2 MAGEA6 CANX BTG3 RETREG1 TMEM14A GAD1 TGFA SLC39A6
KRT16 CCL20 S100A7 SERPINA3 CES1 SCNN1A SLC1A1 ALB MAGEA3 NKX3-1 EGLN1 HLA-B CERS4 GPRC5A PTPN3 TNFAIP6 FIS1 EFR3A ARID4B NCAPD2 CLDND1 KRT17 ACVR1B CDK2AP2 GRIA2
AAMDC AP3S1 APLP2 POLR2K NAT1 ARPP19 MRPL44 GSR PNMA2 SCGB2A1 PPP6C MAGEA1 TMEM230 SNX11 VDR NOTCH2 LAMP2 INPP4B APOLD1 SST NMD3 UGT8 EGLN3 RIPOR2 CTNNA1
TMPRSS3 ABHD3 PAK1 CD70 KAT2B SMCO4 ASS1 CFB PEX2 TIPARP SELENOT TCIM ETNK1 RSF1 ZNF395 TASOR HPSE MXI1 PI3 GSDMB PLCB1 NXT2 MAGEA12 TYMS FOLR1
GSTA4 THAP12 REG1A HAL SMC1A SHB LIMA1 COL6A1 SSX1 RNF138 ITPRID2 RBM6 AKAP12 PAPSS2 PGM1 GRB7 SLC16A1 SYBU PRR15L TMEM255A PIP CALCOCO2 EMP1 MSLN UBR5
EMC2 ZBTB18 FBXL5 IFIT1 ANPEP INSIG1 MAGEA4 GLRX TDRD7 RRAS2 PCK1 YBX3 POSTN DDX3X ADIPOR2 TMEM123 DEGS1 WFDC2 PTX3 YES1 SLC4A4 HPN SRPK2 MAMLD1 FLOT1
RBBP8 PLCB3 DUSP5 GCA PANK3 STK38L TMX4 APMAP CXADR CRABP2 IKBKE PBX3 ANK3 TRIB2 NMI EPN2 TKTL1 DCT IMPA1 NTRK2 RGS2 GSTA1 SCGB1D2 UVRAG CYCS
ENPP4 C1QL1 TNIK HLA-DRB1 TLR4 SORBS2 PRSS12 DMXL1 BACE2 SUPV3L1 ACLY ATF3 WEE1 SLC3A1 ABCA3 PRAME CD9 CA12 AFF1 SPRR2B CYP1B1 DMXL2
